Organism: Mus musculus (genes given as human orthologs)
Source: ChEA3 benchmark signatures
Content: genes that go down after a single transcription factor is knocked out, knocked down or overexpressed (GEO study)

Genes (291):
TNS3, MSH6, SLC38A2, PXN, FBL, EEF1B2, ACSL5, HNRNPA3, HNRNPA2B1, FAM117A, BACH1, ETS1, DNAJC7, AMD1, LCK, MTHFD1, HGH1, AMPD2, CHSY1, MORF4L2, UROD, HP1BP3, GNL3, APEX1, CDT1,
SVIL, LY6E, MATR3, PRIM1, RBM3, COX7A2L, RPS29, DDX39B, RABGAP1L, RPL21, MARCKS, KLHL9, PLAC8, MAT2A, DNAJB1, THY1, CRIP1, UCK2, ATP13A2, CAPN5, PTBP3, RPL27A, SRSF6, CTSE, NOP10,
FTH1, DDX17, GFI1, FYB1, TKT, SNHG4, ODC1, PABPC1, XIST, STARD7, RPL6, SH2D5, EPRS1, H2AX, PTPRE, PKP4, H4C3, ELOVL5, SF1, EIF3E, NUP37, LBR, RXRB, PLEKHA7, PDGFRB,
MCM7, GLOD4, MPZL2, DHX15, POLE, EEIG2, MCM6, RPL22L1, SRSF1, SRSF7, TOPBP1, PSMD6, NUTF2, RPL23A, CDK6, RPL7A, SSTR2, SERINC3, CNP, RBBP7, PCNA, NAF1, RPS4X, TSPAN13, RAB38,
LYL1, RPS7, ATP1B3, NUP85, DCK, IDI1, PTGES3, MCM4, GBP7, MAN2A2, RPS13, PGK1, TMEM176B, MCUB, CNBP, BCL11B, EIF3C, HNRNPUL1, CD3E, ARMCX3, CCND2, LARP4B, BRCA2, YTHDC1, TBC1D9B,
IMPDH2, TMEM131, HNRNPA0, HNRNPK, ANP32B, EZR, LAT, RPS5, GMFG, HIRIP3, INCENP, LYAR, WDR45B, PDCD4, AMMECR1L, H2BC13, NUP62, CAMKK2, NEDD4, ARGLU1, CD48, CBX3, MYB, TSR1, GYG1,
CAPZA2, ALDH1B1, RNPS1, SASH3, ALOX5AP, SLCO4A1, PPIC, DNMT3B, PTGER4, ZBTB18, PTGR1, XBP1, RPL17, RGCC, TIPIN, RPL11, ETV6, SNX17, RP9, ALDH9A1, GLTP, CAT, DTNBP1, RBMXL1, RAB44,
CCT5, RPL13, ARHGAP11A, PA2G4, SMARCD2, MZB1, TUBA4A, INPP5B, H3C3, ELP2, UACA, GPRASP3, SNORD47, HSDL1, BLOC1S2, STMN1, NOTCH1, AFF3, LTA4H, ADGRG1, DOCK10, RPS28, RPS25, TUBA1B, HSP90AA1,
ANP32E, DVL1, CDCA7L, NFE2, RRS1, LARP1, LUC7L3, TAF1C, HMGB1, HMGCS1, UBE2E1, RSRP1, SMC4, HEMGN, GCSH, HNRNPR, PAICS, NAP1L1, QDPR, DNMT1, SNHG8, RPS20, NOP56, GNG10, ZC3HAV1L,
GAS5, IL17RB, MKNK2, CHDH, DEK, RIPOR1, CKS2, USP1, SRRM2, NUDCD2, DTX3L, PGLS, ANAPC5, EEF1G, ATAD3A, CDCA8, YBX3, ADGRG3, CCNL1, PRPSAP1, CLDN2, KCNN4, ATP6V0C, SP1, CNN3,
RPS27A, FEN1, PFAS, MKI67, SYCE2, NEK9, EMILIN2, RHEB, PHGDH, MACROH2A1, HNRNPDL, SMYD2, RPS8, C1QBP, PBK, RPL7, EIF3F, RPL38, RPL26, RPS26, RPS17, SH3BGRL, CD3G, TRIM28, WNK1,
FAM78A, SELL, MTA3, SNHG6, GZMA, GAR1, H19, PLCG2, MSI2, RASSF5, PRPF19, DTYMK, GAS2L3, TRIM27, FBP1, RPS23

Experiment: TCF3 DEFICIENCY MOUSE GSE43224 CREEDSID GENE 298 DOWN
